Organism: Homo sapiens
Source: Harmonizome dataset LINCS L1000 CMAP Signatures of Differentially Expressed Genes for Small Molecules
Set type: small molecule perturbation
Association: gene-small molecule associations by differential expression of gene following small molecule perturbation
Measurement: gene expression by L1000 assay

Increased expression (149):
- 1060P11.3
- ABCG1 (ATP binding cassette subfamily G member 1)
- ABHD6 (abhydrolase domain containing 6, acylglycerol lipase)
- ADAM28 (ADAM metallopeptidase domain 28)
- AGR2 (anterior gradient 2, protein disulphide isomerase family member)
- AHNAK2 (AHNAK nucleoprotein 2)
- AMIGO2 (adhesion molecule with Ig like domain 2)
- ARL6IP5 (ARF like GTPase 6 interacting protein 5)
- ATP9A (ATPase phospholipid transporting 9A)
- BASP1 (brain abundant membrane attached signal protein 1)
- BAZ2B (bromodomain adjacent to zinc finger domain 2B)
- BHLHE41 (basic helix-loop-helix family member e41)
- CALCOCO1 (calcium binding and coiled-coil domain 1)
- CAMK2N1 (calcium/calmodulin dependent protein kinase II inhibitor 1)
- CBLB (Cbl proto-oncogene B)
- CCNG2 (cyclin G2)
- CD55 (CD55 molecule (Cromer blood group))
- CDKN1A (cyclin dependent kinase inhibitor 1A)
- CDKN1B (cyclin dependent kinase inhibitor 1B)
- CDKN1C (cyclin dependent kinase inhibitor 1C)
- CDKN2A (cyclin dependent kinase inhibitor 2A)
- CEACAM6 (CEA cell adhesion molecule 6)
- CLDN4 (claudin 4)
- CLIC5 (CLIC family member 5)
- CRIP1 (cysteine rich protein 1)
- CST1 (cystatin SN)
- CTDSP2 (CTD small phosphatase 2)
- CTSA (cathepsin A)
- CTSF (cathepsin F)
- DDR1 (discoidin domain receptor tyrosine kinase 1)
- DHRS3 (dehydrogenase/reductase 3)
- DOCK9 (dedicator of cytokinesis 9)
- DSG2 (desmoglein 2)
- DSP (desmoplakin)
- DUSP22 (dual specificity phosphatase 22)
- DUSP4 (dual specificity phosphatase 4)
- EDN3 (endothelin 3)
- EFNA1 (ephrin A1)
- ERBB2 (erb-b2 receptor tyrosine kinase 2)
- ERBB3 (erb-b2 receptor tyrosine kinase 3)
- ETV1 (ETS variant transcription factor 1)
- F2RL1 (F2R like trypsin receptor 1)
- FAXDC2 (fatty acid hydroxylase domain containing 2)
- FEZ2 (fasciculation and elongation protein zeta 2)
- FOXO4 (forkhead box O4)
- FUCA1 (alpha-L-fucosidase 1)
- FXYD3 (FXYD domain containing ion transport regulator 3)
- GABARAPL1 (GABA type A receptor associated protein like 1)
- GBP2 (guanylate binding protein 2)
- GOLGA8H (golgin A8 family member H)
- GPNMB (glycoprotein nmb)
- GRIA2 (glutamate ionotropic receptor AMPA type subunit 2)
- GSN (gelsolin)
- GULP1 (GULP PTB domain containing engulfment adaptor 1)
- H2AC6 (H2A clustered histone 6)
- H2BC5 (H2B clustered histone 5)
- HBP1 (HMG-box transcription factor 1)
- HES1 (hes family bHLH transcription factor 1)
- HLA-E (major histocompatibility complex, class I, E)
- HSD17B11 (hydroxysteroid 17-beta dehydrogenase 11)
- HSD17B2 (hydroxysteroid 17-beta dehydrogenase 2)
- IDS (iduronate 2-sulfatase)
- IFI27 (interferon alpha inducible protein 27)
- IFI6 (interferon alpha inducible protein 6)
- IFITM1 (interferon induced transmembrane protein 1)
- IGBP1 (immunoglobulin binding protein 1)
- INPP4B (inositol polyphosphate-4-phosphatase type II B)
- IRS1 (insulin receptor substrate 1)
- IRS2 (insulin receptor substrate 2)
- ITGAV (integrin subunit alpha V)
- ITGB4 (integrin subunit beta 4)
- ITGB5 (integrin subunit beta 5)
- KRT19 (keratin 19)
- KRT8 (keratin 8)
- LAMA3 (laminin subunit alpha 3)
- LAMB2 (laminin subunit beta 2)
- LEPROT (leptin receptor overlapping transcript)
- LIMA1 (LIM domain and actin binding 1)
- LRP10 (LDL receptor related protein 10)
- LTBP3 (latent transforming growth factor beta binding protein 3)
- LXN (latexin)
- MAF (MAF bZIP transcription factor)
- MAFF (MAF bZIP transcription factor F)
- MAGED2 (MAGE family member D2)
- MAOA (monoamine oxidase A)
- MAP7 (microtubule associated protein 7)
- MECOM (MDS1 and EVI1 complex locus)
- MGLL (monoglyceride lipase)
- MGP (matrix Gla protein)
- MTMR11 (myotubularin related protein 11)
- MTUS1 (microtubule associated scaffold protein 1)
- MVP (major vault protein)
- MXRA5 (matrix remodeling associated 5)
- MYL9 (myosin light chain 9)
- N4BP2L2 (NEDD4 binding protein 2 like 2)
- NEAT1 (nuclear paraspeckle assembly transcript 1)
- NET1 (neuroepithelial cell transforming 1)
- NUDCD3 (NudC domain containing 3)
- OLFML2A (olfactomedin like 2A)
- OLR1 (oxidized low density lipoprotein receptor 1)
- OPTN (optineurin)
- PBXIP1 (PBX homeobox interacting protein 1)
- PDLIM5 (PDZ and LIM domain 5)
- PIK3C2B (phosphatidylinositol-4-phosphate 3-kinase catalytic subunit type 2 beta)
- PIK3IP1 (phosphoinositide-3-kinase interacting protein 1)
- PLPP1 (phospholipid phosphatase 1)
- PNRC1 (proline rich nuclear receptor coactivator 1)
- POLD4 (DNA polymerase delta 4, accessory subunit)
- PRSS2 (serine protease 2)
- PRSS23 (serine protease 23)
- PRSS8 (serine protease 8)
- QPCT (glutaminyl-peptide cyclotransferase)
- RARRES1 (retinoic acid receptor responder 1)
- RBKS (ribokinase)
- RGL2 (ral guanine nucleotide dissociation stimulator like 2)
- RIOK3 (RIO kinase 3)
- RNASE1 (ribonuclease A family member 1, pancreatic)
- RND3 (Rho family GTPase 3)
- RPL31 (ribosomal protein L31)
- RTN2 (reticulon 2)
- S100P (S100 calcium binding protein P)
- SAT1 (spermidine/spermine N1-acetyltransferase 1)
- SECISBP2L (SECIS binding protein 2 like)
- SEL1L3 (SEL1L family member 3)
- SELENOP (selenoprotein P)
- SERPINB6 (serpin family B member 6)
- SNHG32 (small nucleolar RNA host gene 32)
- SOX4 (SRY-box transcription factor 4)
- SPINK1 (serine peptidase inhibitor Kazal type 1)
- SPON2 (spondin 2)
- SQSTM1 (sequestosome 1)
- ST6GALNAC2 (ST6 N-acetylgalactosaminide alpha-2,6-sialyltransferase 2)
- STAB1 (stabilin 1)
- TAX1BP1 (Tax1 binding protein 1)
- TCIM (transcriptional and immune response regulator)
- TFF1 (trefoil factor 1)
- TFF3 (trefoil factor 3)
- TFPI (tissue factor pathway inhibitor)
- TIMP3 (TIMP metallopeptidase inhibitor 3)
- TIPARP (TCDD inducible poly(ADP-ribose) polymerase)
- TMEM59 (transmembrane protein 59)
- TNFAIP6 (TNF alpha induced protein 6)
- TPP1 (tripeptidyl peptidase 1)
- TSC22D3 (TSC22 domain family member 3)
- TSPAN1 (tetraspanin 1)
- TSPAN13 (tetraspanin 13)
- TXNIP (thioredoxin interacting protein)
- VAT1 (vesicle amine transport 1)
- YPEL5 (yippee like 5)

Decreased expression (164):
CYCS, APOA2, DCTPP1, UCHL5, TFDP1, DNA2, ELOVL5, MATN2, FAH, DNMT1, H2AX, ATAD2, SRSF7, MSH2, HAT1, ENO1, ODC1, CCNE2, SNRPB, RFC3, MCM2, DDIT4, RRS1, KRT5, SHCBP1,
TMEM97, LSM4, HNRNPAB, AFP, SKP2, POLE3, CSRP2, PARP1, PEG10, CCND2, OIP5, HSPA14, MCM7, QDPR, LIG1, GINS2, EXOSC2, DNAJC9, CSTA, PNO1, CKAP4, CACYBP, H2AZ1, MLLT11, SUB1,
CHST15, DSCC1, PCLAF, NCAPG, SRM, CHAF1A, GGCT, KIF23, BOP1, MYBL2, MAD2L1, HELLS, PRIM1, POLR3K, G3BP1, MCM3, RNASEH2A, PPAT, SNRPD1, TMPO, EBP, MCM6, TRIP13, ELOVL6, SNRNP25,
FANCI, CEP55, ACAT2, MELK, NCAPG2, SCARB1, ORC6, RFC2, RIOX2, ASF1B, PLK1, TK1, ALB, BNIP3, BRCA1, TUBB4B, INSIG1, MCM10, CCNA2, PRPF4, PHGDH, SUV39H1, CENPU, TIMELESS, FASN,
CD24, LMNB2, FEN1, DTL, CDC7, UNG, CKS1B, EXO1, ILF2, MTHFD2, NOP56, LTF, LMNB1, MCM4, PSMC3IP, RAD51AP1, MRTO4, POLE2, NCAPH, CEP15, CDK1, C1QBP, KCTD12, PCNA, ZWINT,
MCM5, NME1, RFC4, HPRT1, MTHFD1, RAD51, RUVBL1, DONSON, CDK2, TYMS, NOLC1, PSMC3, DBI, TUBG1, PBK, AK4, RANBP1, PCOLCE2, SMC2, TF, GPI, SPC25, AURKB, KPNA2, VRK1,
HNRNPD, PPP1R3C, MKI67, TFRC, PAICS, AGPAT5, IL13RA2, CDC25A, GCLM, GINS1, CDC6, UCHL1, RRM2, TIPIN

Gene list: BRD-K42918627_GSK-2126458_PC3_24_h_3.33_um
